ME-31-RM40_0.1uM
Homo sapiens, Harmonizome dataset NIBR DRUG-seq U2OS MoA Box Gene Expression Profiles

Dose=0.1uM, (E)-3-[4-[(2-carbazol-9-ylethylamino)methyl]phenyl]-N-hydroxyprop-2-enamide, Histone Deacetylase (HDAC) Inhibitors targeting HDAC9, HDAC5, HDAC7, HDAC8, HDAC11, HDAC10 (Novartis, 11058122)

Link: https://pubchem.ncbi.nlm.nih.gov/compound/11058122
Set type: drug perturbation
Association: gene-drug perturbation associations by differential expression of gene following drug perturbation
Measurement: gene expression by RNA-seq

Increased expression (643):
CYP4F2, MT1E, MT2A, GAST, IRGM, NR1H4, CYP4F3, MT1X, CSF3, TMPRSS9, MMP13, TIMP1, HBA2, MMP10, MMP1, C11orf86, SERPINB2, RPL3L, STMN4, CCN2, PHLDA2, ADGRA1, ATP1B2, PLIN5, CPA4,
SHD, ISG15, HLA-DMB, RPL28, PRDX1, CCL20, POLR2L, HBA1, VGF, UPP1, EEF1D, CITED2, FTCD, HPCAL1, PRR20G, TNFSF9, BATF, RHOF, SLC25A21, SQSTM1, MYL12A, AREG, ATP6V0B, GAL3ST1, FAM89B,
FRG2, RPL38, PIKFYVE, HMGA1, IER3, BIRC3, PAEP, SCRT1, RPLP2, GOLGA7B, CCDC85B, PLK3, AVPI1, EGFL7, TMEM205, KRTAP19-5, PRPH2, TCN2, CHGA, TTC9B, CALY, ARL14, PPP3CA, ASMTL, MT1F,
DISP3, MSRB1, GSTP1, DUSP5, MT1G, MBD3L2B, RNASEH2A, UBA52, CKB, TUBB2A, JPT1, UNCX, HTR3A, DHRS2, BLVRB, TRIM9, MMP24OS, DNAH3, MTSS1, BOLA2B, LOC112694756, COX6A1, MYCT1, KCNK9, CYP1A1,
ELOB, NDUFB10, PTX3, PIM3, FXYD1, HES7, SYP, MT1H, FOSB, CRYM, DUSP12, PTGS1, MAPK8IP2, TTLL6, TRIB1, SRXN1, CYTH4, KIAA0319, IFI30, RPL8, ZNRD2, NANS, CDPF1, KRT17, TXNIP,
MAPT, METTL23, PI3, CLU, ARID5A, S100A9, AKR1B15, MICA, CGREF1, GABRD, SLC2A3, SNX8, RUNDC3A, RPL37, RPS18, PRKCG, PARP16, HAP1, EZR, S100A6, FSCN1, ETV7, RPS5, CBR1, CHST8,
PPY, RHOB, THEM6, ELF3, SYT5, CSRP1, DNAI1, FHOD1, ELOF1, ZFP36, MAFF, RPL27, REEP6, UBE2QL1, SBSN, RPS15, MAFK, PPM1J, COL26A1, KCNQ2, IER2, SOWAHC, NGFR, SNAI3, SDC4,
C11orf96, RRAD, TMEM198, CXCL8, CALN1, GNB1L, LRWD1, RPL36, SLC6A3, PPP1R3C, SREBF1, CARHSP1, MAP3K14, SLC2A14, ROPN1L, AMN1, DHDH, LYPD3, ATG101, LRRC38, ERRFI1, ACOT1, AKAP13, BCO1, CRISPLD2,
KLC3, SYNJ2, TIMP2, MAP2K3, RPL35, TEX19, SLC17A7, NKD2, XIRP1, CAMKV, NFKBIA, PNPLA2, ANTKMT, RPS2, ANKRD1, FXYD7, HOXA5, PPP1R18, NR4A1, AAMDC, ZNF114, DNAJB1, IL11, RPL19, RPL18A,
TMC8, SYN1, EFNA3, PCID2, EXT1, CYSRT1, EPHA2, UBB, MBD3L3, RIMKLA, RPL23, ARC, NDRG1, SERTAD1, C19orf73, RPL36AL, PPP1R1A, SOD2, ZNF280A, KIF19, ADRM1, CCNYL1, PTGES, HVCN1, CTSB,
FLNC, SERPINE1, NATD1, RAET1G, TALDO1, GGA1, KHDC1L, YIF1A, GCAT, CDK5R2, FOS, PLAT, BEST4, ACOT2, OSER1, EIF4EBP2, DOCK4, EPAS1, PCSK1N, RFX2, CD55, PAG1, PPP1R16B, ID1, IL24,
GDAP1L1, ARL4D, NEDD4L, MCL1, DDIT3, MIDN, STC1, RSL24D1, KRTAP2-3, IL18, CEP19, KLF2, SLC16A6, CARD19, MKNK2, IFT22, NR0B1, RPS21, RPL18, PLAUR, GPX4, ABHD10, TINAGL1, SOCS4, PCMT1,
TPPP, SEC14L5, ETV5, PLEC, ABCA7, MAX, CRTAC1, RASD2, ARRDC4, ZMAT4, ANO9, KCTD11, RGS16, GNG7, CEBPB, C19orf81, MAP1LC3B2, ZC3H12A, FOXO1, MSX2, SLC38A1, PLCD1, DPM1, SNCB, POLR3H,
SEC11C, EHD1, DLL3, FCHO1, CDO1, NR4A3, ACTN2, RPL32, PTPRH, HES6, NOSIP, TGFB1, CHIC2, TSPAN33, RPS10, HID1, PSMG3, TXNDC17, EIF4A3, C2CD2L, LGALS3, GRN, SPANXN3, ZFP90, TUBB4B,
NCOA3, KHK, SNAI1, COL5A3, ATG2A, ASB6, PLPP6, ARHGAP9, SUN1, ABCB1, TMOD1, MAOB, PMAIP1, TMEM145, LACC1, SPRED2, ARMC9, IL1RAP, HPCAL4, ZNF841, DENND3, BIK, SNRPD2, TENT5B, KCTD5,
GFOD1, OCEL1, TAF10, DAGLB, SLC25A4, ATP5MC3, NEFL, ZNF593, GPAT3, FRMD8, MYC, NQO2, CLBA1, MDH2, RBBP6, HPSE, ELOVL1, BCL10, TCAF2, RPL9, STK17A, FRG2C, TAC4, MRPL13, NAT16,
TSC22D4, TMEM41B, CSRNP1, TIAM1, NGEF, TNS4, CCDC184, USP53, JMJD4, LMNA, RAPGEF3, NEBL, SEPTIN4, C3orf52, GCDH, IFT27, HSPA1A, KLF6, SNN, PSMA5, TNFAIP3, COL6A1, CCND3, MFSD2B, ZNF778,
NKIRAS1, OAZ1, CNN1, TOX2, POU2F2, ATG12, ZNF761, JMJD6, PLTP, TENT5C, RHOV, RELL2, INKA1, VAT1L, SORBS1, PTPN1, SYNGR2, SH2D3C, CDC20, GPX3, ETFBKMT, SH3RF2, PLEKHH2, SNAPC1, BAMBI,
SNAP29, SPAG9, RDH13, TTYH2, ARID3B, GALNT8, RPS28, TRIM2, MYEOV, PAQR5, CNFN, ABTB1, TMC6, ACYP2, PLIN3, IFI6, CHLSN, SPSB2, ADCK5, EDA, N4BP3, NDUFV1, EIF3C, UBL5, TTC21A,
SEMA6C, ACAA1, POLR2H, PTRH2, NAA10, HMOX2, PER1, DYNLT3, LAMP3, TMEM59L, CDC42EP2, FAM177B, SERTAD2, ZMIZ2, CLDN4, ATF3, SLC8B1, NFKBIE, AAK1, METTL27, TIMM23B, ZNF669, LAMB3, MYZAP, COXFA4L3,
WDR25, KIF21B, PSMD12, BORCS5, HLA-DMA, RAB24, DOK5, TAOK3, CRLF1, TJP3, TRAF1, TUBB2B, KLF5, SGK1, FSTL4, MUC5AC, BCAS4, TOM1L2, CLDN1, SEMA7A, RHBDD2, CPLX1, SLAIN1, DUSP2, TUBA4A,
HOOK2, CKMT1A, SNPH, PARD6B, ANKRD34A, CLDN6, TEAD4, DSEL, PFKFB4, TNFRSF9, IGSF9B, KLF12, ARFGAP1, TMEM151A, SPATA2L, NOCT, C11orf24, ZNF554, SLC35D4, GALK1, IL21R, GATA4, HS1BP3, POLD4, ACOT7,
TNFRSF10B, COQ8A, ZNF277, NXF1, RTBDN, USP35, MORN2, C22orf23, BAIAP2, ALDOC, PROX1, EIF1AD, BIRC2, SBF1, ATOX1, MFGE8, PRDX5, FZD4, ATP5F1D, MYL12B, MRNIP, UNC5B, MAP1LC3B, CHCHD7, SLC25A45,
APLP2, RPL26, PRMT2IP, ARG2, ITGA2, IPO13, ERCC2, TDRKH, ATXN1, CLSTN1, DUSP18, MARK4, HLA-F, GADD45A, TMEM141, RNASE7, BTG1, SLC23A1, IRF1, FZD9, SF3B5, TECR, ETFB, RNF223, CLCN4,
CRK, PTPRR, PSMD3, SLC25A42, FOXD4L1, CBX4, VAT1, ABCA3, OASL, TRPT1, MYH6, HMOX1, ZBTB42, CHPF, SMAD3, MOGAT2, MRPL40, TAMM41, EGR1, UBE2L6, TRIM36, PLCD3, AZIN2, ZNF517, TOMM20,
OSCP1, ZNF558, NAA38, ABCG1, PLEKHF1, BRINP1, GDPD1, ACSL3, AHRR, POLR3GL, FGFR1, MOSPD1, GMFG, PGM2L1, RAB29, PRADC1, SMIM29, SMOX

Decreased expression (993):
HDGF AP1M2 TRIP6 TPM1 PCLO PDLIM1 SERPINH1 NNMT DTYMK CDK4 CRYAB TUBB PCBD1 CLPTM1L ANP32B TUBA1B MAGED1 SCARA3 TYMS IRAK1 TMSB4X LSM7 KRT75 STMN1 HAPLN1
SYNPO BIRC5 GNAS AXL GNB1 HSPB1 AMIGO2 COMT TGFB1I1 CCDC80 ANXA8L1 TPGS2 CTSC SUMO2 PHF19 PSMB5 CXCL14 FSTL1 NUPR1 MFAP2 NSD2 ZXDB CENPM TNNT2 ADI1
SLC12A7 CSDE1 THY1 MDK C1orf198 RBP1 MTA3 CRTAP NDUFAF8 RANBP1 CPNE2 CCNB2 HNRNPC RAB34 VOPP1 ANXA10 HSP90AB1 MAGED2 PXMP2 PARVA GTF3C6 CKS1B JTB GSDMD FXYD6-FXYD2
COL1A1 MICOS10 CSE1L SRI APEX1 ARPC1B DMKN KRT80 TAGLN PDLIM2 ANAPC16 MCM3 NUCKS1 UBE2C KRT81 SUGCT NEK6 MMP24 XRCC6 TNNT1 ATN1 SRMS TXNRD2 CNN3 ABLIM1
SNX5 QPRT SMARCB1 SIRPA NREP IFITM3 MOV10 CHD3 HDAC7 RAN DNAJC9 S100A2 DDB2 COMMD4 MTHFD1 DHRS4 ARHGEF40 CMTM3 RHNO1 FHL2 SPARC NDUFS3 FUCA2 TOP2A LOXL1
CUEDC2 KCNMA1 CCDC9B C1orf53 LOXL4 RAB15 DYNLL1 HMGB2 PLEKHJ1 MAP3K20 EVA1A MFAP5 BABAM1 EDN2 REPIN1 PCLAF NQO1 LRRN1 SUN3 CKAP4 SDR39U1 SDC2 PHF5A MYBL2 HOXC11
PMF1-BGLAP GPC1 MBOAT7 KIF4A HINT1 NPM1 RBX1 NAP1L1 TOMM22 RHOBTB3 NPC2 CENPN TCF25 RCN1 COL4A2 CD151 RPS27L CAMK1 KCNJ3 TACC3 SDC1 FIS1 TRPM2 MTCH1 TMEM97
PGM1 SMARCD1 LYPD1 SERTAD4 CENPF FAM111A TSEN15 CCDC102A KCTD15 HIGD2A MCM5 PLAC8 LARP6 EMB MMP14 MSI2 RUSC1 OLFML3 TTF2 HRCT1 LTBP3 MED28 ALDH3B1 MTHFD1L CUL7
CDCA3 UNC13D FOXS1 PDXK TLE5 LOX KPNB1 FDFT1 C12orf57 MICALL1 SHISA5 CHCHD5 GPX8 CCT3 PSMB6 SUV39H1 HNRNPUL1 HDDC2 MMP2 NDUFA9 SMYD2 IDH3B COL16A1 FKBP3 CTDSPL
NCF2 MAB21L4 WNT5B BACE2 RBMX WNT6 NADK VPS35L USP5 PLS3 ADAR MRPS16 ITGAE NME4 FRMD6 FANCD2 PSMB8 STOML2 DYSF SPG21 TIMCC C1orf216 HCFC1 CDK2AP1 PIGW
GPC6 ACAA2 SOAT2 TCF12 ERG28 TFDP1 KCTD14 MCM6 HUNK PHGDH HRNR DARS2 CDCA5 DNMT1 DPYSL3 BEX3 MED24 SERPINB6 SNRPC UBTF C22orf39 CAPN2 ST6GALNAC5 TP53I3 FANCG
KLK6 PPP1R13L SPAG7 BRK1 FOXF2 SPATS2L SHCBP1 ANO2 BCAT1 PARP2 IFITM2 MAGED4B SDK1 TNS1 TRIM16 OST4 STARD8 CRABP2 SKA2 DOCK2 PDIA6 RNF5 RNASEH1 HOMER3 ATP5MC1
RPLP0 SRSF7 TSPO AOX1 BUB1B GPC4 EIF4G2 PPP1R14B BCAT2 AP2M1 NDST1 EPB41L3 HAX1 KEAP1 DTX3 IL7R PSMC3 YWHAE ACKR3 USP13 ADGRG1 SPINDOC AURKA TMPRSS4 SRSF3
NUP62 ITPA ATP5MF DNPH1 PHPT1 FOXM1 PIANP MRPS7 ACOD1 FZD2 MZT2A JDP2 RPL30 GABARAP PFN1 GSTO2 MORF4L1 C5orf46 PRRC2B IGFBP7 MRPS11 TLR4 ADD1 BOD1 AURKB
CNDP2 QSER1 CALD1 MCM7 LSM5 JADE2 MTHFD2 BABAM2 PLP2 HNRNPD GLS2 MRPL9 NHP2 NELFCD NDUFA10 SYTL1 MDFIC BMP4 TMPO SFMBT1 LYRM4 ACTR3 ARID1A AVEN NF2
PYCR1 TUBB6 PLCB2 TIMELESS LINC02762 CBX5 FLRT2 RBM39 TAX1BP3 TRIR RXYLT1 COMMD1 COL4A1 MARVELD1 VAMP8 NPPB ANXA2 SIVA1 URGCP-MRPS24 TMEM45A RCOR3 MSL1 COMMD7 PARP14 FDPS
TCP11L1 CCNB1 SYDE1 ZNF185 CNPY3 RPL22L1 CMPK1 STK25 PSORS1C1 SEPHS1 SELENOH GSTM4 RAB32 MSRA VPS28 DMAC1 DESI2 WNT11 RUNX2 CDCA8 UBE2V1 KIF20A C8orf82 NT5C3B DNPEP
NRG1 COPS6 MCRS1 GXYLT2 CUEDC1 KIF2C PNMA6A ANXA3 MOB1A HDLBP RBM3 TXNDC5 EMC10 SNX24 BAG2 RNF103-CHMP3 PTPN18 TSPAN6 BID SZRD1 TP73 PAGE2B RAPGEF1 PCBD2 DUT
ITGB5 DNAJA1 FKBP9 NUDT15 GAS6 TROAP ITGB3BP USP22 BEND7 PSPH GPR87 TPM2 DDX17 ORC6 INPPL1 EDIL3 PEF1 TLCD3A MKI67 GPATCH4 TSPAN31 SCMH1 TMSB15B SNX17 ANXA11
GAR1 CFH SNAPC5 HEXA MRPL48 PSRC1 SMG9 ECH1 MARCKSL1 SFXN5 MRPS18B FRMD5 HPS4 MAGEA3 NDUFS2 TUBA1C B4GALT2 DKC1 DTX3L CUTA ARLN XRCC5 ZWINT DMAC2 SACK1H
PACSIN3 PTPN9 CENPX RRM1 SRPX EEF1A2 MRPL49 SFXN2 COPZ2 PPIE INPP4B PLXNB2 COX8A DERA MGAT4B DRC8 PRMT2 HNRNPK TEAD2 MMAB PTOV1 UBAC1 SH3BGRL NT5C MELK
PRC1 PKN3 GP6 CC2D2A ORMDL1 TP53 EPC1 NCS1 SF3B3 IQSEC2 ESPL1 PPP4C FADS2 KTN1 NDUFAF6 UQCC2 CDKN2C PSMB2 TRIOBP P4HTM OSBPL10 USP24 RNF7 DDTL PEMT
EWSR1 RABL6 RCC1L PRR11 GSTK1 MCCC2 SFPQ LDLRAD4 EPS8L2 PER3 PEA15 MYL6 CDK6 TMED4 SPAG5 PLK2 PSMD8 GSG1 MYL2 CFLAR PLXNB1 CDH13 PCBP2 SRSF2 SYNGR3
KHDRBS1 CTBP1 TRIM28 NCOR2 TNS3 PSMG4 ADNP PSMD10 CALB2 FBLIM1 DAAM2 YWHAQ PTPRA PON2 DNLZ FAAP24 UNG UBAP2L ZNF827 RAD23A NASP PHLDB1 SLC25A3 CS CTXN1
VSTM1 HOXA10 TMCO4 ASPM CTPS1 RTRAF ABCC3 CCT7 PTMA PAPSS2 TMEM123 CASP4 IFNGR2 HSPBP1 HMMR MEA1 GTF3A MAP4 TAF9 TGFBI FST RAD51D TMA7 CCT5 NRP1
LIF PKN1 MOGS LCTL LIMK2 ZC3H7B IPO4 KIRREL3 TACO1 MAF1 TMEM268 PPP2R1A FLII RAB43 MAPK12 ORAI3 FIZ1 TMEM230 PSAT1 CAPNS1 SCRN1 FEN1 RBFOX2 TUBGCP3 ARFGAP2
NELFE PLCE1 DCHS2 ILF3 HDGFL3 ALDH18A1 KCNN4 RNPEP MOB3B DNAJC8 PIF1 SCD SHMT2 RCCD1 CREB3L4 MED16 LAMTOR4 ZNF609 TRMU CTDNEP1 CD164 NNT CCND1 MRAS MSL3
PCOLCE RBMS3 GMPR2 PTPMT1 LRP10 WSB2 CCNI PAPOLA GID8 PLPP4 METTL9 CYBRD1 FLOT2 TNNI3 FN1 ATP5PB BLOC1S6 CIZ1 HNRNPAB LRRC41 VPS72 YDJC PTRHD1 SHISA9 TOE1
POLE3 PSMC5 WBP11 PHETA2 DHRS4L2 TRIM5 MRPS21 RNASE3 MAGED4 POLR1B FAM219B EMP3 USP25 ETV6 ADAMTS12 COL8A1 CUX1 TENM2 KLHL5 DNAJC5 AP1G2 SPC25 NSUN7 RARRES2 EIF2S2
CHRAC1 INPP5D CCDC62 RAB8A LSM3 UBE2L3 CHD1L MRFAP1 SRP14 DPH5 PRKACB ZBTB2 CFAP58 PRELID1 PKMYT1 RBPJ TRIM56 PSMD11 C11orf58 MISP GPR176 P4HA2 CCDC167 SLC6A9 SLC1A3
NDN MVB12B PMEPA1 TNIP2 PXDN EMC1 EPDR1 ARHGEF1 AEBP1 PSMG2 PRPF31 PDAP1 POLR2G TRIM58 HJURP GTF2IRD1 FANCI PRKAR1B SNRPA FIGN PTN GUCD1 DCTN2 MRPL16 ARF5
TRIM22 NANOS3 CUL4A NT5DC2 SNRPA1 GTSE1 UFC1 ERFE NSD1 MGST1 EIF2AK2 UNKL NCAPH2 UBFD1 CYTL1 EFEMP2 FAAP20 NFKB1 NME1-NME2 SLC35B1 STRA6 NONO POMT1 TLK2 ATRAID
METTL22 CEP78 WTAP ZNF467 TMEM200C MUC12 HIRIP3 TMUB2 NRSN2 SSRP1 ABHD4 VDAC1 DIS3L IFRD2 PPIA FAM193A LMAN2 MXRA8 MAGEA8 LANCL1 DBN1 CZIB NAA60 AFG3L2 USP11
MEX3A ACP2 NDUFS6 SVIP BNC2 HMGCL RBM5 DDX54 HOXC9 ZNF428 EIF6 ACBD6 QKI EIF2AK4 LRRN2 TPST1 ZCCHC3 CHCHD1 HMX2 CALM2 SLC5A6 ANP32A THBS1 MESD CHURC1-FNTB
FOXD1 RBM14-RBM4 LDHB MAP3K7CL UQCR10 PTGES2 SRP72 DDX60L CANX SMIM44 NXT1 ZMYM3 MN1 NDUFB2 CASC3 LRMDA UBE2E3 RBM10 PIEZO1 CMSS1 TAPBP RBM8A ABHD14A-ACY1 PHF10 SCX
ITM2C SET PODNL1 ZHX2 BORCS7 ERH FASN STMP1 SGCB TBC1D9B PRAF2 PBK CCNG1 FBLN1 TAFA5 PTBP1 IGFBP5 RPN1 CAV1 ABHD12 STAT6 ENO1 SLC25A38 PDGFC MMP23B
RCC1 GTPBP6 HNRNPA1 PDGFRB PDPN ZNF219 C1QTNF12 DEK NUP85 TMEM222 UBA5 TBC1D5 XPO1 MRPL37 UCK1 MATN2 CHST14 LSM4 ING4 HTATIP2 OCIAD2 MAGEC1 MRPL14 ACTN1 TPD52L1
ECI1 NBDY CRMP1 WDR62 TRAF3IP2 NTM PCBP4 ZNF16 MEPCE ARMC6 TMEM98 MLH1 VPS54 LRP12 TRAPPC10 SNRPE PTGFRN ZDHHC2 DGUOK MINDY4 SAFB PHYHD1 WDR5 ID3 GPRASP2
CSTF3 RWDD1 ERBB2 FOXP1 CENPH COMTD1 PSME3 GTF2IRD2B LRIG1 LGALS3BP ANAPC7 WNT3A MAP1B MSANTD3 WDR18 NAE1 DENR WDR1 PHF8 RNF187 POLA2 C6orf15 ZC4H2 OIP5 TNFRSF14
NPRL3 PARD6G PSIP1 CCDC14 ARHGEF17 SYNJ2BP-COX16 HMGB1 BAX NECTIN4 TAF8 MSN NAT10 ZNF580 ASXL1 FGF1 COPRS BAZ2B TMEM101
